CPC006 RMGI 6H-parthenolide-20.0
Homo sapiens, Enrichr library LINCS L1000 Chem Pert

Set type: genes differentially expressed after treatment with a drug or compound
Resource: https://clue.io/

Up-regulated or higher (63):
ABCB4, ACO2, ACTN4, AICDA, AKAP8L, AMACR, ANKRD12, APEH, APLNR, ARIH1, ATP9B, ATXN3, AURKA, C11orf71, CAB39, CALU, CAPN3, CCDC25, CCDC59, CCKBR, CCL17, CD40, CD44, CD81, CDC14A,
CHRDL1, CLEC16A, COPZ2, CORO1A, CYP1A1, DNAJC6, ERG, FASTKD1, FBXL12, FZD9, GAS2, GLP1R, GNAI3, GNB5, GNL3L, GTF2E2, GULP1, GZMB, HNF4G, HNRNPA3, IGHM, JUN, LBR, MARS1, NPM1,
PAGR1, PARP2, PCK2, PHGDH, PRCP, SASH3, SPP1, SSBP2, STK10, SUB1, TLCD3A, UBE3C, ZNF586

Down-regulated or lower (65):
AAK1, ABCA5, ABCA6, ADAM28, ADAMTS7, AKAP6, ALDH3B1, ANKLE2, ANO10, AQP1, ARHGAP19, ARHGAP22, ARHGAP35, ARID5B, ASMT, ATP2B2, ATP6V1C1, ATXN1, BET1, CA4, CAND2, CAPG, CARMIL1, CCL5, CCT8L2,
CD164, CDH3, CLDN7, CNOT4, COL19A1, COPS7B, COPS8, CSTA, CTBP2, DMC1, DOCK9, DTX2, EFCAB11, EIF1AX, ENDOU, EPAS1, GABRR2, GAR1, GPX1, HDAC6, HNRNPH2, HS3ST1, IPO7, KCNJ12, KCNMA1,
KCNQ2, L1CAM, LHX2, NALF2, NPAT, NRG1, PHKB, PKLR, PPP1R7, PPP2R5B, PUS7L, TEAD3, TGM1, TRAM1, TRPM3
